Organism: Homo sapiens
Source: Harmonizome dataset NIBR DRUG-seq U2OS MoA Box Gene Expression Profiles
Set type: drug perturbation
Association: gene-drug perturbation associations by differential expression of gene following drug perturbation
Measurement: gene expression by RNA-seq

Increased expression (70):
PRDX1, TXNRD1, KRT34, TAGLN, SPANXB1, KRT17, SRXN1, DAD1, TKT, TRIM16, FTL, OXA1L, UBE2C, PGP, HSPA1A, GPX2, PSMD2, ADRM1, KRT18, MYL2, NDUFAF8, EIF3C, RPL35, HKDC1, UPP1,
HMGA1, UCK2, EBNA1BP2, HSPD1, GSR, NCF2, MRPS34, LOC112694756, RPAIN, SLC3A2, SNU13, MORF4L2, POLR2F, AKR1B1, CNOT6, MRPL14, EFHD2, HSP90AB1, GSTP1, KCNJ3, MFSD2B, GNG5, MLF2, EIF5AL1, NTMT1,
HMGCS1, CBR1, NOP16, STOML2, OCIAD2, ANXA7, UNKL, TIMM13, NQO1, GNB1L, BLVRB, CD59, AIFM2, CDK5RAP2, BOP1, CCL26, COX7C, SHANK3, LTBR, TUBB2A

Decreased expression (169):
ID1 MAGED1 TMSB4X TPM1 SERPINE1 ID3 SYTL1 STMN1 ANAPC11 CXCL14 ENC1 GABARAP TADA3 TEDC2 UCP2 NME3 TK1 LOXL1 SYNPO TRIP6 LBX2 HSD17B4 CCDC24 SERPINH1 LAGE3
AMDHD2 ZNF580 MDK PER3 WBP1 HCFC1R1 TSPAN4 CCDC85B GSN GSDMD UBTF HAGHL FAM120B MAB21L4 TMEM106C ZKSCAN2 IDH2 ANTKMT SLC2A4RG PPP1R35 SAMD1 SSC4D GINS2 WWC3 COMTD1
MAGED2 MMP2 TAX1BP3 C1QTNF12 RNF187 MCM6 MT1E AHNAK2 PROC CCBE1 TSPAN31 ZNF395 ALDH3B1 SDR39U1 FOXS1 SELENOH LENG8 ARL4C DTYMK TGFBR2 METRNL CRYL1 MARCKSL1 LAMTOR4 KLK6
CDKN2C GALNT17 LOC102724023 CDK2AP2 IP6K2 ALOX5 TMEM256 TET3 PCBP4 HAPLN1 DHRS2 CENPM CLPTM1L VPS28 ROGDI RAB11FIP4 TECPR1 CHAMP1 SPACA9 CABLES2 SLC12A7 DHRS11 HAUS4 DAG1 TSTD1
H6PD TNNI3 SELENOW CTF1 DUT PLAC9 LOXL4 CPA4 LSM14B SERTAD1 CDCA7 F2R TP53INP2 ELFN1 KRT75 AKR7A2 SERF2 EDN2 MN1 INAFM2 SPARC ZNF414 PSMB9 APEX1 ZDHHC12
TMEM53 NBAS RTL8A DECR2 COA4 TCF7L2 PATZ1 NDUFAF3 RHOBTB3 IAH1 ADI1 CYS1 CHRAC1 KMT5A LMCD1 SALL2 SPTAN1 SYNGR2 HES6 SNX17 RHOB TONSL LSM4 PTPN18 PAQR4
GALNT2 TRAPPC1 IL32 CIRBP CDK4 VGF CAMK2D DCAF11 TSC22D1 PRAF2 CCDC80 SURF1 WDR91 CUEDC1 C8orf82 PCBD1 MAGEA2B CLIC3 PNRC2

Gene list: AE-13-CX28_0.1uM
Dose=0.1uM, Pevonedistat, NEDD8-Activating Enzyme (NAE) Inhibitors targeting NAE1, UBA3 (Novartis, 16720766)
Link: https://pubchem.ncbi.nlm.nih.gov/compound/16720766
